Gene set: LJP005 BT20 24H-geldanamycin-0.04
Species: Homo sapiens
Database: Enrichr library LINCS L1000 Chem Pert
Set type: genes differentially expressed after treatment with a drug or compound
Resource: https://clue.io/

Up-regulated or higher (82):
ENPP2 C1orf54 HSPD1 ABHD4 COL3A1 SCYL2 HSPA2 GLUL IKBKB ATP1B1 HSPA1A TMEM45A ZNF91 ARMCX1 BAG3 TPBG INSR AURKA TIMP3 CITED2 CHAC1 KRT19 ACKR3 DCN MOXD1
SLC12A2 OXTR AHSA1 RND3 TWF1 FXR1 COL6A3 FYN JAK1 HSPH1 MAOA SNRNP200 CXCL13 PLEKHB2 CPE CDK19 STK17B MME COL1A2 ALCAM CD1A KLHDC10 CTSK SPRY1 GDPD5
CALU HSPB8 NEFL SLC2A1 POPDC3 SNX3 GPNMB TMEM47 CCDC28A RANBP2 UPK1B DNAJB1 PCDH9 SF3B1 HSPE1 SCG2 MSMB H2BC12 LY96 KDM3A DNAJB6 SGK1 PTN ZNF331 P4HA1
CHORDC1 JMJD6 GABARAPL1 PIP ZC3H11A MEIS2 TSC22D3

Down-regulated or lower (87):
GSTA4 SPP1 ACD LRP8 SLC1A1 KIAA0485 PRSS3 HOPX LMNA PHYH KLF6 IGFBP5 PDGFRA CCNE2 ABLIM1 CDC25A ZFPM2 S100A8 LMCD1 NFIB MARCKSL1 DLX2 POLE2 TACSTD2 APOBEC3B
PAQR4 RPL38 FABP5 DACT1 MPZL2 S100A9 CRIP2 ITGA6 CD24 JPT1 SERPINA1 LGALS3 SERPINE2 SFN TM4SF1 ATP11B F2RL1 CAPN1 SERPINB5 IL17RB RPL37A CDK4 PALMD PHLDA1 MCM3
SERPINB1 SGCB JCHAIN PLCB3 SLC47A1 PITX1 IMPA2 ANKRD10 MSH6 JUN SFRP4 PNP RBPMS FGFBP1 TPM1 NOL3 PRIM1 FOSL1 KIF20A ADRB2 TKTL1 PRSS2 CALML5 EREG IER3
TAGLN2 RRAS2 CRLF1 LIMCH1 DMAC2L KCNJ15 GRIA2 PRKCD PLN AMDHD2 KRT6B FKBP11
